MANEAL
Homo sapiens, CM4AI KOLF21J CRISPRi Gene Perturbation Atlas, Harmonizome

Up-regulated genes (231):
AANAT, ABCC11, ACKR1, ACOT1, ACTR3C, ADGB, ADK, ADO, AIM2, AKR1C2, ALG8, ALOXE3, ALPK1, ANGPTL3, ANKRD34A, ANKRD52, ANXA10, ANXA8, AQP11, ARSH, ART1, ASAH2, ASCL1, ATF7IP, ATP5F1A,
ATR, BFSP2, BGN, BMPER, BRDT, BRWD3, C1QTNF9, C20orf203, C3AR1, C8orf90, C9orf152, C9orf43, CA6, CACNA1S, CASC3, CCDC177, CCDC198, CCDC42, CCL25, CCN6, CDK6, CDYL, CEBPE, CERKL, CFAP45,
CLCA4, CLDN9, CLIC2, CNR1, CNTN6, COL6A5, CPB1, CPO, CSTA, CWC27, CYP2A6, DCAF4L1, DEFB135, DIRAS2, DMRT1, DRC1, DRP2, DSPP, ECE2, ECM1, ENDOU, EPS15, F2RL2, F7, FAM153A,
FAM222A, FAM81A, FAM86B2, FETUB, FOXA1, FRG1, FUT6, GABRR2, GAL3ST2, GBP3, GDF10, GJA9, GJB3, GLIPR1, GLIPR1L2, GNAT3, GOLGA6B, GOLGA6L4, GPRASP3, GRP, GYPB, H2BW2, H3-7, HTR2A, HTR3E,
IFIT2, IL1B, IL21R, IL36R, INSM1, KISS1, KLHL41, KLK12, KLK2, KRT222, LACTB2, LDHAL6B, LDLRAD2, LGALS2, LHX6, LMOD2, LOC124903233, LOC124909439, LOXL4, LPO, LRRC42, LRRN4CL, LSM11, MAB21L1, MALSU1,
MARCHF9, MIA, MIXL1, MLN, MOV10L1, MPIG6B, MROH5, MYLK2, MYMK, MZB1, NMBR, NME9, NOX3, NRCAM, NT5DC4, NUTM2B, OR52B6, OR5B2, P2RY8, PALS1, PATE1, PCDHA2, PCNX1, PDCL, PEX11A,
PEX11B, PIP5KL1, PLA2G2C, PLAC8, PLB1, PMP2, PNLIPRP3, PNMA6F, POU5F1B, PRKG1, PROZ, PRPF38B, PSME1, PSORS1C2, PTH, PTPRH, RAB12, RAB3B, RAB40AL, RAX, RBCK1, RBP3, RETNLB, RFPL3, RGS22,
ROPN1B, RPL35, RSPH10B2, RSPO1, SAMD1, SCAMP3, SCNN1B, SERF1B, SERPINE1, SESN2, SHCBP1L, SHISA8, SIX3, SLAMF1, SLC2A8, SLC4A1, SMIM32, SMIM5, SOST, SPATA25, SPATA32, SPDYE2B, SPRR2F, SPTBN5, SSH3,
SSTR3, SYCP1, TAF7L, TAMALIN, TBC1D9, TCF21, TDRD9, TEKT5, TEX36, TMA7B, TMEM129, TMEM132D, TMEM212, TMEM87A, TMPPE, TRIM77, TRMT1, TRPM5, TRPV3, TXNDC8, UNCX, UPK1A, USP17L2, VEGFA, VWA3B,
XPO6, ZNF212, ZNF331, ZNF560, ZNF705A, ZP2
